# CPC008 A375 6H-ncgc00229595-01-10.0

Organism: Homo sapiens
Source: Enrichr library LINCS L1000 Chem Pert
Set type: genes differentially expressed after treatment with a drug or compound
Resource: https://clue.io/

Up-regulated or higher (56):
ADRA1A, AKAP13, AMPH, AMZ2, ANGPT2, AOX1, ARPC2, ATG9A, ATP2B2, C6orf62, CAPN9, CD44, CMPK1, CNOT8, CREB3L1, CTDP1, CTDSP1, DNAH3, DPT, EDA2R, ERAP1, ETF1, FMO5, GDI2, GFPT1,
HNRNPH2, HSPH1, IGHM, MELK, MNAT1, NALF2, NPEPL1, PKLR, PKP3, PLP1, PLS3, PLXDC1, PLXNA1, POLD4, REEP4, RFPL2, RFX1, RGS5, RPA1, RPL18, RREB1, SIKE1, SLC22A1, SLC38A6, SLC3A2,
SPINK2, SSTR3, TAOK2, WNT7A, WSB2, ZNF586

Down-regulated or lower (11):
ADK BCR CUL9 DBH DTX2 DUT HSD17B11 PPP2R5A ZNF821 ZNF83 ZNF862
